Gene list: Lomefloxacin
Species: Homo sapiens
Database: Enrichr library LINCS L1000 Chem Pert Consensus Sigs
Set type: genes differentially expressed after treatment with a drug or compound
Resource: https://maayanlab.cloud/sigcom-lincs/#/Download

Up-regulated or higher (249):
ABCA8, ABCC3, ACKR3, ACSL5, ADARB1, ADD3, AGR2, AGTR1, AK1, AKAP11, ALDH18A1, AMIGO2, ANP32E, AOPEP, APOL1, AQP3, ARAF, AREG, ARHGEF12, ARL4C, ATP1A1, AUTS2, BASP1, BMP4, C1RL,
C3, CA12, CAD, CALR, CAMK2N1, CAV1, CD36, CDC25B, CELSR1, CENPB, CFB, CFD, CHI3L1, CHST1, CLCA2, CLIC3, COL3A1, COL6A1, COL6A3, COL7A1, CPS1, CPSF7, CSRP1, CTNNA2, CX3CL1,
CX3CR1, CXCL9, DKC1, DLC1, DLX5, DMD, DNAJA3, DNM1, DOCK9, DSP, EFEMP1, EFHD1, EFNB2, EHBP1, EIF2AK1, ELF5, ENC1, EREG, ERLIN1, FABP4, FADD, FEZ1, FLNA, FNBP1, FOXM1,
FSCN1, FTH1, FTSJ1, FXYD3, GABRP, GALNT10, GANAB, GAP43, GBP1, GBP2, GJA1, GPM6A, GSDMB, GZMB, HBB, HERC1, HERC2, HLA-DQA1, HMGA1, HNRNPH3, HS2ST1, HUWE1, ID1, ID3, IGFBP1,
IGFBP4, IGFBP6, IGSF3, IRAK1, IRF3, IRS1, ITPRID2, JAG1, JCHAIN, KCNN4, KLF5, KPNA3, KRT14, KRT17, KRT81, LAMB1, LEPR, LHFPL6, LTBP1, LUM, MAOB, MAP3K5, MAP7, MAVS, MCM2,
MCM6, MECOM, MEIS1, MEIS2, MET, MFAP3L, MICALL2, MKI67, MLPH, MMD, MOGS, MUC1, MUC16, NACC2, NAV2, NBPF10, NCOR2, NDP, NELL2, NFASC, NID1, NNMT, NOTCH1, NOTCH2, NOTCH3,
NPDC1, NRP1, NUP205, NUP62, NXF3, OBSL1, ODC1, P3H2, PAFAH1B1, PALLD, PALMD, PAM, PAPSS1, PBX1, PDGFRA, PENK, PERP, PIEZO1, PIK3C2B, PLAT, PLS3, PLXNA1, PODXL, PPFIA1, PPP2R1B,
PRF1, PRKX, PRRC2C, PSMD2, PTCH1, PTGES, PTP4A2, RBM34, RBM6, RGS4, RHOBTB3, RIN2, RRBP1, RREB1, S100A8, SCD, SDC1, SDC4, SEC14L1, SEC16A, SELENBP1, SEMA3C, SERPING1, SFRP1, SLC14A1,
SLC20A1, SLC25A13, SLC5A6, SLC6A8, SLC7A1, SLC7A5, SLCO1B3, SLCO4A1, SLPI, SMARCA2, SMC1A, SNAI2, SNX7, SRRM2, SSRP1, STEAP3, SUV39H1, SYNPO, TACSTD2, TAF15, TAGLN, TCN1, TFRC, TGFB1, TIMP4,
TLN1, TLR4, TMEM164, TMEM214, TNFRSF1A, TNS3, TP63, TSC22D1, TSKU, TTC3, UBA1, UBQLN2, UBR4, UFM1, VAMP3, VCL, WNT5A, XPNPEP1, YLPM1, ZC3H13, ZMYM3, ZNF318, ZNF638, ZYX

Down-regulated or lower (240):
CKS2, SASH1, CPVL, CNIH1, TCEAL9, DNAJB4, GLB1L2, SC5D, CD48, KCNJ16, RGS2, STK32B, ZNF277, QPCT, MED28, EPB41L3, NPC2, HHEX, TMSB15A, TIMM8B, RUFY3, MT1HL1, LGALS1, GSN, CXCL1,
BBIP1, IFT57, DDAH2, ALOX5, ARMCX1, CD79B, ZNF652, CRIP2, BNC2, DDIT3, POLR2K, FHIT, ZNF124, RPS27L, PTTG1, IQGAP2, LITAF, PTPRD, ALDH1A2, LYRM4, CLGN, GPC3, LRRFIP1, ZMAT3, EPHB2,
PEG10, CGRRF1, MRPL40, IFI44L, NCAM1, RIOK3, NEU1, GTPBP8, BIK, ATP6V1D, AP1S2, LY96, CCNG2, BAG3, USP18, ERGIC3, WWOX, GATA6, IRF9, MT1F, RSL24D1, TRIM2, BMP7, MX2, NPTX2,
ZBTB16, KLF6, EPS8, FDX1, COX7B, TMEM123, MT1E, ETNK1, PHYH, TSPAN31, GNG7, DUSP5, RDH11, ATG14, ATP5MC2, IFT52, MX1, SERPINF1, MT1H, CXCL8, CCNG1, HSBP1, IFI27, FHL1, GDE1,
SPON1, SPAG16, GPR183, CLDN3, EIF5, PCP4, SPINK2, IFIT3, NR1D2, PDCD10, SOAT1, PLBD1, RAB32, MAFG, CMC2, GUCY1A1, HLA-B, NR2F2, RGS1, GYPC, IFIT1, RPL36, ATF3, MYBPC1, ATP5F1E,
ISG15, CKLF, CDS1, HSD17B11, TMEM126B, COX5B, ZNF430, HERPUD1, ZNF721, SNX10, ANXA5, CYFIP2, MED21, COMMD8, JPT1, SMURF2, LY86, OAT, IRF7, PNMA8A, GPC4, SLIRP, CD9, RETREG1, ABAT,
SNRPE, EEF1D, MB, ALDH1A1, ZNF706, CCL20, NUSAP1, ZNF91, NDUFS4, CASP10, ATP6V1G1, ATP8B1, TNNT1, CDCA4, DHRS7, FGF13, AKAP12, AKIRIN1, DRAP1, RBM3, LEPROT, MAMLD1, SOD1, RGS10, RPL26L1,
PFDN4, IFI6, ACTR10, MOAP1, TIMM9, MGP, TCL1A, PPP1R15A, EMP1, PLN, RHOB, CXCL2, FIS1, OAS1, RAB38, CRK, SPON2, HAUS2, RPS17, BEX4, UCHL1, DEFB1, MLF1, KDM5D, ST6GALNAC2,
KRAS, SSBP2, ITGB3BP, COQ10B, HIGD1A, TXNL1, CHN2, LAMTOR3, HERC5, TXNDC9, HOXB2, ZBTB10, SINHCAF, TMEM135, PKIG, HMG20B, SH3BGRL, UGDH, LPXN, ATP5MG, PELI2, NRIP3, MGAT4A, RPP38, TNFSF10,
CENPU, EIF1AY, NDUFAB1, MRPS35, PFDN5, MXD4, TRAPPC6A, TNFAIP8, ATP5F1C, DDIT4, C2CD5, ABHD3, MT1G, MRPL42, ARG2
